Set: MACF1
Species: Homo sapiens
Database: Harmonizome dataset CM4AI KOLF21J CRISPRi Gene Perturbation Atlas
Description: microtubule-actin crosslinking factor 1. This gene encodes a large protein containing numerous spectrin and leucine-rich repeat (LRR) domains. The encoded protein is a member of a family of proteins that form bridges between different cytoskeletal elements. This protein facilitates actin-microtubule interactions at the cell periphery and couples the microtubule network to cellular junctions. Alternative splicing results in multiple transcript variants, but the full-length nature of some of these variants has not been determined. [provided by RefSeq, May 2013] (NCBI Entrez Gene Database, 23499)
Set type: gene perturbation
Association: gene-gene perturbation associations by differential expression of gene A following perturbation of gene B
Measurement: gene expression by RNA-seq

Increased expression (254):
FER1L6, OR2B6, OSGIN1, TCHH, TNFSF15, IL5RA, PDZD9, CDKN2B, TMEM100, PAX6, SLC15A5, CELA3B, PDIA2, GJA3, COX4I2, TMPRSS11A, HLF, RNF17, HTR6, OR52H1, ADGRE3, SDR9C7, HEATR9, C6orf58, SIGLEC9,
KCNMB1, NKD2, HRG, DSPP, ZC2HC1B, ISLR2, IRX3, ASCL3, ZNF396, SERPINC1, NKPD1, MIXL1, ABCA4, HCRTR2, FAM221B, GNG13, ADAT3, PNOC, GNRH2, TREML1, TRPC5OS, ATG4A, CHRNB3, ADAM21, LRTM3,
C3AR1, RAG1, PROP1, BEND2, CD300LF, PNLIPRP2, TCERG1L, ASB11, FIMP1, PDF, PHF24, TTLL13, ACKR5, CIMAP2, SMIM32, LIPT2-AS1, NPIPA6, MINDY4B, H2AC1, CATSPERZ, TAFA3, CPHXL2, OR6F1, SLC2A9, LMNTD2,
MSX1, LIX1, VSX2, AMBP, TUBA3D, ATP13A4, SMPDL3A, PRB1, SYCP1, KLHL35, STYK1, C1QL2, TMEM190, XKRX, DLK2, PXDC1, GPR83, IL1R1, SAA2, PGLYRP1, CCR7, FAM186A, SRL, CTSS, C2CD4A,
KCNA5, SCML4, KLF1, KLHL41, POU4F3, OLFML1, TMEM204, C11orf91, SYNE3, TSPAN32, PALMD, CCL23, CNTF, NLRC3, LRTM2, CSTA, PCDHAC2, SERINC4, FAIM2, CLEC4A, SPEF1, LY96, PGR, PTHLH, GSTA3,
VAV1, INSM1, ASTL, CD27, MOBP, MUC16, CCL17, IBSP, MOS, IL11, KISS1, GRIN3B, MEIS2, PRSS55, IL10RA, TECRL, EVI2A, PLGLB1, ZPBP, TTC29, DDX4, GRAP2, MEPE, DEFB134, ALLC,
AOC2, TTC22, CCDC78, OR14A16, TRAM1L1, ALOX15B, SLX1A, C11orf96, PF4V1, OTP, PPP1R3A, LY6G6C, PADI1, DDI1, CD177, TBC1D28, PRR15L, H4C6, CYP7B1, SUMF2, REPS1, NDEL1, WDR33, APBB2, DKK3,
ZNF649, MASP1, SHANK1, CTDSPL2, MOXD1, GBF1, TRIM2, TAS2R30, NT5C3A, POMT2, ARG1, RAB40A, MYO18B, BMP8B, ZNF221, DYM, NPIPB7, TUBA8, RPL3L, ZNF276, RAPH1, BAIAP2L1, SENP8, SYCP2L, AKAP14,
LRFN1, CCNG1, ZNF142, NT5E, PANK3, IGF2R, PARP14, ANKRD49, CAB39, COA6, LAG3, AKAP6, BRCA1, MMP17, ADISSP, TMEM185A, PPP5C, AEBP2, ELAVL2, TSPAN7, APELA, TSPAN33, ATXN7L1, FOXA3, SPOCK3,
PPWD1, TRMT11, ZSCAN21, CCDC196, SNCG, GCAT, PPP1R10, PCNP, GSTO2, MAP4K1, KIF2C, PDXDC1, SEMA4D, MOCS1, ANKRD42, MAP4K5, ZNF414, NACC2, ACSS3, FAH, AARS1, HORMAD2, BZW2, TBC1D7-LOC100130357, GEMIN7,
SATB2, SCN9A, CAND2, SF3A2

Decreased expression (114):
- SHROOM1 (shroom family member 1)
- ETFBKMT (electron transfer flavoprotein subunit beta lysine methyltransferase)
- CRYBB1 (crystallin beta B1)
- B3GALNT1 (beta-1,3-N-acetylgalactosaminyltransferase 1 (Globoside blood group))
- TMEM175 (transmembrane protein 175)
- SLC14A2 (solute carrier family 14 member 2)
- TRIM21 (tripartite motif containing 21)
- CDKN1B (cyclin dependent kinase inhibitor 1B)
- CPNE2 (copine 2)
- DNAI1 (dynein axonemal intermediate chain 1)
- ZNF436 (zinc finger protein 436)
- FNDC11 (fibronectin type III domain containing 11)
- AGT (angiotensinogen)
- PDE6C (phosphodiesterase 6C)
- LCP1 (lymphocyte cytosolic protein 1)
- SIX1 (SIX homeobox 1)
- SLC16A11 (solute carrier family 16 member 11)
- ELL3 (elongation factor for RNA polymerase II 3)
- CFAP54 (cilia and flagella associated protein 54)
- SOWAHB (sosondowah ankyrin repeat domain family member B)
- PLA2G10 (phospholipase A2 group X)
- KCNIP2 (potassium voltage-gated channel interacting protein 2)
- AOC1 (amine oxidase copper containing 1)
- SULT1A3 (sulfotransferase family 1A member 3)
- CD300A (CD300a molecule)
- PKP1 (plakophilin 1)
- TMEM150B (transmembrane protein 150B)
- ALDH1L1 (aldehyde dehydrogenase 1 family member L1)
- MYZAP (myocardial zonula adherens protein)
- SDS (serine dehydratase)
- ZNF524 (zinc finger protein 524)
- CFAP126 (cilia and flagella associated protein 126)
- PCDHGA9 (protocadherin gamma subfamily A, 9)
- NAT2 (N-acetyltransferase 2)
- ADCY4 (adenylate cyclase 4)
- MATCAP2 (microtubule associated tyrosine carboxypeptidase 2)
- ADRA2A (adrenoceptor alpha 2A)
- VSTM1 (V-set and transmembrane domain containing 1)
- HCLS1 (hematopoietic cell-specific Lyn substrate 1)
- MBOAT4 (membrane bound ghrelin O-acyltransferase MBOAT4)
- TMEM236 (transmembrane protein 236)
- ULBP3 (UL16 binding protein 3)
- DDX43 (DEAD-box helicase 43)
- MAP3K19 (mitogen-activated protein kinase kinase kinase 19)
- CFAP52 (cilia and flagella associated protein 52)
- PRM1 (protamine 1)
- OLFM3 (olfactomedin 3)
- HAP1 (huntingtin associated protein 1)
- SNAI1 (snail family transcriptional repressor 1)
- ABCB6 (ATP binding cassette subfamily B member 6 (LAN blood group))
- ULK3 (unc-51 like kinase 3)
- PTCH2 (patched 2)
- DMTF1 (cyclin D binding myb like transcription factor 1)
- MPC2 (mitochondrial pyruvate carrier 2)
- THBS3 (thrombospondin 3)
- ADRA2C (adrenoceptor alpha 2C)
- FANCD2OS (FANCD2 opposite strand)
- ZNF302 (zinc finger protein 302)
- PPM1M (protein phosphatase, Mg2+/Mn2+ dependent 1M)
- BCS1L (BCS1 ubiquinol-cytochrome c reductase complex chaperone)
- EIF3H (eukaryotic translation initiation factor 3 subunit H)
- ALG12 (ALG12 alpha-1,6-mannosyltransferase)
- SFT2D1 (SFT2 domain containing 1)
- SLFN12 (schlafen family member 12)
- F8 (coagulation factor VIII)
- DENND5A (DENN domain containing 5A)
- P2RY1 (purinergic receptor P2Y1)
- ZNF224 (zinc finger protein 224)
- FAM124B (family with sequence similarity 124 member B)
- ERLIN2 (ER lipid raft associated 2)
- ZNF397 (zinc finger protein 397)
- WDR45 (WD repeat domain 45)
- ZNF219 (zinc finger protein 219)
- RGS20 (regulator of G protein signaling 20)
- HCN3 (hyperpolarization activated cyclic nucleotide gated potassium channel 3)
- PTTG1 (PTTG1 regulator of sister chromatid separation, securin)
- VWC2 (von Willebrand factor C domain containing 2)
- APCDD1 (APC down-regulated 1)
- MTURN (maturin, neural progenitor differentiation regulator homolog)
- CACNB3 (calcium voltage-gated channel auxiliary subunit beta 3)
- TCL1A (TCL1 family AKT coactivator A)
- PNMT (phenylethanolamine N-methyltransferase)
- IRS1 (insulin receptor substrate 1)
- ZNF211 (zinc finger protein 211)
- ZNF799 (zinc finger protein 799)
- RIMS3 (regulating synaptic membrane exocytosis 3)
- SAR1B (secretion associated Ras related GTPase 1B)
- GPER1 (G protein-coupled estrogen receptor 1)
- MID2 (midline 2)
- NPR2 (natriuretic peptide receptor 2)
- C10orf95 (chromosome 10 open reading frame 95)
- AKR7A2 (aldo-keto reductase family 7 member A2)
- POLR3GL (RNA polymerase III subunit GL)
- SCAND3 (SCAN domain containing 3)
- NEK3 (NIMA related kinase 3)
- ATP2B1 (ATPase plasma membrane Ca2+ transporting 1)
- VPS72 (vacuolar protein sorting 72 homolog)
- JAM2 (junctional adhesion molecule 2)
- RALA (RAS like proto-oncogene A)
- PARP4 (poly(ADP-ribose) polymerase family member 4)
- ITGB4 (integrin subunit beta 4)
- ALPK1 (alpha kinase 1)
- FZD9 (frizzled class receptor 9)
- CNNM1 (cyclin and CBS domain divalent metal cation transport mediator 1)
- ZNF613 (zinc finger protein 613)
- SKP1 (S-phase kinase associated protein 1)
- NPAS2 (neuronal PAS domain protein 2)
- GMPR (guanosine monophosphate reductase)
- BICRAL (BICRA like chromatin remodeling complex associated protein)
- NT5C3B (5'-nucleotidase, cytosolic IIIB)
- CDC14B (cell division cycle 14B)
- USP1 (ubiquitin specific peptidase 1)
- PHLDA2 (pleckstrin homology like domain family A member 2)
- FIP1L1 (factor interacting with PAPOLA and CPSF1)
